Organism: Homo sapiens
Source: CM4AI KOLF21J CRISPRi Gene Perturbation Atlas, Harmonizome

Up-regulated genes (253):
ACTG1, ADAT3, ADGRG1, AGTRAP, AKR1C2, ALOX15, AMER2, ANKRD53, ANKRD63, AOC3, APOA1, APOL5, AQP3, ARHGAP15, ARMS2, ASIC3, ATG2B, ATOH1, AWAT1, AZGP1, B4GALNT1, BAAT, BAHCC1, BHLHE41, BLNK,
BTBD16, BTNL8, C10orf67, C3orf80, C4orf50, CA1, CABP4, CACNG2, CARD18, CATIP, CBLN3, CCDC110, CCNA1, CCNO, CCR9, CD27, CD300LF, CHRNA1, CHRNA10, CISH, CLCNKA, CLEC4C, CLEC4D, CLNK, CLPX,
CPSF3, CYP2C18, CYP2E1, DAND5, DBX2, DDX46, DEFB134, DEPDC1, DKK1, DLX3, DNAI7, DNAJC18, ELOA, ENAM, ERICH2, F5, FAIM2, FAM149B1, FAM167A, FAM221B, FGF23, FN1, FOLR1, FOXD1, GABRR1,
GAD1, GAD2, GADD45G, GALNTL5, GBP3, GIPC3, GOLGA6C, GOLGA8H, GOLT1B, GPR150, GPR151, GPR55, GPR61, GTF2A1L, H4C12, H4C13, HADHB, HAPLN2, HEATR9, HPS4, HSPB2, HUS1B, ICOSLG, IFIT2, IFITM10,
IL12A, IL5, IMPG2, ING1, IREB2, IRF4, IRX5, ITGB2, ITPRID1, JCHAIN, KCNJ1, KCNJ15, KCNJ6, KCNJ9, KCNK4, KLHDC7A, KLHL15, KLHL41, KLLN, LCLAT1, LCN15, LCP1, LCT, LGALS2, LIMS3,
LOC112694756, LOC124900192, LRFN4, LRRC73, LYPD1, LZTS1, MARVELD2, MBD5, MCCD1, MFSD6L, MICALL2, MINDY4B, MS4A12, MTMR11, MTNR1B, MUS81, MYH8, MYO1G, NAAA, NCCRP1, NDRG1, NEIL1, NEK10, NFILZ, NME5,
NPC1L1, NPSR1, NSMCE3, NUTM2D, NXT2, ONECUT3, OOSP3, OPLAH, OSTN, OXCT2, PABPC1L2A, PAX6, PCDHA7, PCDHB6, PCDHGB1, PCYT2, PDPR, PGR, PHYHIPL, PIK3C2G, PIRT, PKD1L1, PLCZ1, PLEKHN1, PLET1,
PLGLB1, PNOC, PRDM15, PROC, PRR23A, PRSS50, PSMD12, PTAFR, PTGER2, RAB8B, RASL10A, RCSD1, RESP18, RGPD4, RHBDD1, RHOC, RNF112, RPLP1, RPRD2, RSAD2, RSPH10B2, SAMD5, SBK3, SENP5, SETSIP,
SGMS2, SH3TC2, SHISA7, SLC10A5, SLC15A5, SLC22A16, SLC22A9, SLC26A5, SLC30A6, SLC37A2, SOCS5, SPACA3, SPINK1, SPMIP1, SRPRB, STKLD1, STRC, SUCLA2, TBC1D3L, TBX20, TCAP, TENT5D, TEX29, TEX38, TGM6,
THBS2, TM4SF1, TMEM150B, TMEM235, TMEM72, TNS4, TREM1, TRIM26, TSNAXIP1, TTBK1, TTLL2, TUBA3D, TUNAR, UPK3BL2, UTP6, UTS2B, VEGFD, VIT, WNT16, ZC2HC1B, ZCRB1, ZNF593, ZNF611, ZNF648, ZNF670,
ZNF703, ZPLD1, ZSWIM2

Silenced gene: SLC25A45
